Organism: Homo sapiens
Source: Enrichr library Disease Perturbations from GEO
Set type: genes differentially expressed in disease samples or models against controls
Resource: http://www.ncbi.nlm.nih.gov/geo/

Up-regulated or higher (232):
CD83, ANXA2P1, IFITM1, WARS1, GARS1, BACH1, FCGR1A, RPS15, DNAJB1, ELOC, CSTB, LPL, ATF4, RP2, RAP1B, FCGR3A, SNORA21, ENO1, SERPINA1, MT1B, EZR, EGR2, NAMPT, CTNNB1, LOC100133583,
DDX21, GLA, S100A9, CD52, RPL34, HSPD1, NR4A2, KLF10, LAMP1, RPL28, FTL, CD63, HCAR3, PGK1, RIT1, PSME2, UBC, CXCL2, GCLC, MT1H, RPS15A, BNIP3L, RHEB, TXNIP, RPL24,
RPL23A, HLA-DRA, RPS9, PIM1, RPL17, CKS2, RPS11, TXNRD1, CCL2, OXSR1, CXCR4, MYOF, MT1E, LILRB4, FTH1, VAPA, BTG1, CCRL2, CCR1, BIRC3, EMP1, HNRNPH1, LDHA, COX7A2, SNAPC1,
B2M, BCL2A1, MT1M, RPS19, RPS21, GPR183, TOB1, RPL31, EEF1A1, PTPRE, CDKN1A, RPL9, CLIC1, RPSA2, ADORA2B, CCL18, PSMB1, TIMP1, FCAR, KLF6, YWHAH, TGIF1, MAFF, CEBPB, RAB1A,
PPIA, HLA-DPB1, OTUD4, SEC22B, G0S2, HIPK1, VCAN, RHOA, PNP, TNFAIP6, PPP1R15A, RPL37, CDC42EP3, EIF5, TNFAIP3, EIF1, RPL36AL, GEM, TSC22D3, PEA15, HSP90AA1, RPS25, P4HA1, S100A10, HSPB1,
CLEC2B, RTN4, RPL41, IFRD1, H2AC18, LGALS1, FAU, MIR22HG, PHLDA1, IFI27, ANXA2P3, ATF3, RBPJ, TNFSF14, NPC1, MTHFD2, SGK1, ADGRE5, PPIF, AQP9, RGS1, CXCL8, SPP1, SLC39A8, SPINK1,
RPS2, RALA, PGAM1, TSC22D1, IFITM3, CYCS, CD55, RSAD2, HSPA1A, GBP2, IFI30, MAPK6, DUSP6, BHLHE40, HLA-C, MT1F, MIF, HLA-DQA1, YWHAQ, XBP1, CHST15, ARF6, ARID5B, BZW1, RPL38,
FN1, MT1X, TAGLN2, ATP13A3, MT1A, ATP1B3, SERPING1, UPP1, RGS2, IL1RN, S100A8, RPL37A, GAPDH, MYL6, ADM, TXN, USP12, TARS1, SLC2A3, ZNF267, TMED5, CCL7, HSPA1B, GABARAPL1, RPS29,
RPL18AP3, OLR1, MCL1, CD48, CLDND1, CD53, VIM, PSMC1, LHFPL2, CAPN2, FGR, CCL3, MARCO, CRIP1, RPL8, TIPARP, GSTO1, PLAUR, CD44, SLC3A2, RBM3, RPL23, FBP1, PLIN2, LAPTM5,
PALM2AKAP2, EIF4G2, ANXA1, SH3BP5, RPS16, CTSL, PLP2

Down-regulated or lower (368):
ACP5 ADA ADAMDEC1 ADAR AIF1 AKR1A1 AKR1B1 ALDH1A1 ALDH2 ALDOA ANPEP AOAH AP1B1 AP1S2 AP2M1 AP2S1 APLP2 ARAP1 ARF3 ARF5 ARHGAP4 ARHGDIA ARHGDIB ARPC1B ARPC5
ARRB2 ASAH1 ATF5 ATP5F1A ATP5ME ATP5MF ATP5PO ATP6AP1 ATP6AP2 ATP6V0B ATP6V0C ATP6V0D1 ATP6V1F BANF1 BCAP31 BCL3 BLVRB BSG BST2 BTG2 CALM2 CALM3 CALR CAP1 CAPG
CAPNS1 CAPZB CAT CCL4 CCL8 CCNI CD14 CD163 CD37 CD4 CD9 CD99 CEBPA CEBPD CFL1 CIRBP CLCN7 CLN3 CLTA COMT COPE CORO1A COX4I1 COX6A1P2 COX7C
CPNE1 CPVL CREG1 CSF1R CSK CTDNEP1 CTDSP2 CTSA CTSC CTSD CTSH CXCL1 CYBA CYBB CYFIP1 CYP27A1 DAP DAZAP2 DDB1 DDOST DDX39B DENND2B DENND4B DNASE2 DOCK2
EEF1D EEF1G EEF2 EIF3CL EIF3F ELOB ENG EPB41L3 ERP29 F13A1 FCER1G FCGRT FCN1 FLNA FMNL1 FOLR2 FOS FPR3 FUCA1 GAA GABARAP GANAB GAS7 GDI1 GLB1
GLUL GM2A GNA15 GNAI2 GNAS GNPDA1 GPAA1 GPNMB GPR35 GPSM3 GPX1 GPX4 GRB2 GRINA GRN GSN GSTP1 H1-10 HADHA HADHB HCK HCLS1 HDGF HGS HLA-A
HLA-DMA HLA-DMB HLA-DRB3 HLA-DRB4 HLA-G HLA-J HMGA1 HMGN2 HMOX1 HNRNPA2B1 HPCAL1 HSD17B4 IDH1 IER2 IER3 IFI44 IFIT1 IFIT2 IFIT3 IFITM2 IFNGR1 IFNGR2 IL10RA IL10RB ILK
IMPDH1 IQGAP1 ISCU ITGA5 ITGB2 ITGB5 ITM2B JTB JUNB KCNAB2 KCTD12 KDELR1 LAIR1 LASP1 LGALS9 LGMN LIPA LMO2 LPXN LRPAP1 LSP1 LY86 LY96 LYPLA2 LYZ
MACROH2A1 MAF MAN2B1 MARCKS MARCKSL1 MAZ MDH1 ME1 MGAT1 MLEC MMP9 MNDA MPP1 MRC1 MSN MX1 MYH9 MYO1F NBPF9 NCF4 NCOA4 NDUFA1 NDUFB1 NDUFC1 NEDD8
NINJ1 NISCH NME2 NPC2 NUCB1 NUCLEOLIN OAZ2 OS9 PABPC1 PABPC4 PCBP1 PCBP2 PFDN5 PFN1 PGD PHB2 PKM PLA2G7 PLCB2 PLD3 PLEC PLEKHO2 PLSCR1 PLTP PLXNB2
PLXNC1 PLXND1 POLR2E POLR2L PPP1CA PPP1R11 PPP2R1A PPT1 PRKAR1A PRPF8 PSMA6 PTMS RAB5C RABAC1 RAC1 RCBTB2 RGL1 RGS19 RHOG RHOQ RNASE1 RNASE6 RNF19B RNH1 RNPEP
RPL19 RPL29 RPL5 RPLP2 RPS10 RPS12 RPS13 RPS18 RPS20 RPS28 RPS4X RPS4Y1 RPS5 SARAF SDC3 SDCBP SELENOP SEPTIN2 SEPTIN9 SGSH SH2B3 SH3BGRL SLC16A3 SLC23A2 SLC25A3
SLC25A6 SLC38A6 SLC67A1 SLC7A8 SLCO2B1 SORBS3 SORL1 SPAG7 SRP14 SRP9 SRRM2 SRSF2 STAB1 STK10 STK24 SUMO2 SUMO3 SYNGR2 TADA3 TALDO1 TBXAS1 TCIRG1 TECR TGFBI THBS1
THEMIS2 TIMP2 TKT TLN1 TMBIM6 TMEM123 TMEM147 TMT1A TNFAIP2 TNFRSF1A TNFRSF1B TNFSF10 TNIP1 TOMM7 TPD52L2 TPM4 TPP1 TRIM28 TSPAN4 TUBA1B TUBB TUBB4B TUFM TYROBP UBA1
UCP2 UQCR11 UQCRC1 USF2 VAMP8 VAT1 VEGFB VSIG4 WAS WASHC4 WBP1L WBP2 YWHAB ZBED1 ZFP36 ZFP36L1 ZFP36L2 ZYX

Gene set: rheumatoid arthritis DOID-7148 human GSE10500 sample 779
Study: GSE10500
